CPC019 PC3 6H-BRD-K79131428-10.0
Homo sapiens, Enrichr library LINCS L1000 Chem Pert

Set type: genes differentially expressed after treatment with a drug or compound
Resource: https://clue.io/

Up-regulated or higher (9):
- ABI2 (abl interactor 2)
- ADH5 (alcohol dehydrogenase 5 (class III), chi polypeptide)
- ASRGL1 (asparaginase and isoaspartyl peptidase 1)
- C5 (complement C5)
- CLCNKB (chloride voltage-gated channel Kb)
- FTSJ1 (FtsJ RNA 2'-O-methyltransferase 1)
- GABBR2 (gamma-aminobutyric acid type B receptor subunit 2)
- KBTBD11 (kelch repeat and BTB domain containing 11)
- NOTCH1 (notch receptor 1)

Down-regulated or lower (5):
- ALOX5AP (arachidonate 5-lipoxygenase activating protein)
- ATP5PO (ATP synthase peripheral stalk subunit OSCP)
- CACNG4 (calcium voltage-gated channel auxiliary subunit gamma 4)
- CACNG5 (calcium voltage-gated channel auxiliary subunit gamma 5)
- MMP1 (matrix metallopeptidase 1)
